SD-208
Homo sapiens, Harmonizome dataset LINCS L1000 CMAP Chemical Perturbation Consensus Signatures

Set type: small molecule perturbation
Association: gene-small molecule associations by differential expression of gene following small molecule perturbation
Measurement: gene expression by L1000 assay

Increased expression (4):
- TIMM17B (translocase of inner mitochondrial membrane 17B)
- IL12RB2 (interleukin 12 receptor subunit beta 2)
- RPL37A (ribosomal protein L37a)
- DDX18 (DEAD-box helicase 18)

Decreased expression (6):
FXYD3 DCSTAMP PAK1 IGFBP3 DNM1L SLC6A2
